# TGF-beta_human_A549 epithelial cells_GDS3710_ligand:251

Organism: Homo sapiens
Source: Enrichr library Ligand Perturbations from GEO
Set type: genes differentially expressed after treatment with a ligand
Resource: http://www.ncbi.nlm.nih.gov/geo/

Up-regulated or higher (378):
MIR181A2HG, RHOU, MFSD12, TSPAN12, LOC441167, ABR, RND1, GFPT2, MIR22HG, PLEKHA7, ACSL1, LITATS1, SYCE1L, ID3, MT1HL1, LBH, SIM2, SERTAD4-AS1, LEFTY2, FRMD5, CTPS1, ELF4, RASGRP1, S100A3, PTPRK,
STC1, LOC100130417, MT1H, GJA1, SOCS2, VCAN, TSPAN14, C3orf52, LARP6, STK38L, SORL1, ID1, EGOT, KCNN4, CRYAB, TYMP, TGM2, TGFBR1, HOXB-AS4, FAM177A1, ZYX, PALM2AKAP2, HEY1, SIDT1, HOMER3,
KANK4, MT1X, LTBP2, TRIM47, P2RY2, IL1RAP, SPECC1, SERPINE2, ACVR1, PCED1B, CORO2B, CITED4, OLFML2A, LPAR5, VPS37B, DSC2, TUBA1A, ZNF641, PRRX2, MT1F, ARHGEF18, FSTL3, ITGA1, FERMT1, GLIPR1,
MEX3B, AFAP1, RET, ABCG1, STEAP3, TMEM191A, ITGAV, RRAS, NAV2, SHROOM2, FRMD6, AGPAT2, LFNG, LOC158402, ABLIM3, ITGA2, HTR1D, SLC16A2, LOX, KHDRBS3, YIPF5, DBN1, TOM1, LOC100288985, BMPR2,
TPSD1, HSPB1, TNFRSF12A, PPP1R14C, EPHB2, GRB10, SCHIP1, LMCD1, LAMB3, HOOK3, PPP1R3B, KCTD11, TNS4, SDC4, PEA15, KCNJ16, BPGM, BPIFB1, BMP2, FAM43A, MTMR11, SOX4, XPR1, PMEPA1, TP53I3,
HMGN2P46, GJB4, MBOAT2, SMAD7, LOC100505584, HCRTR1, S100A2, LOC100505971, PLAU, LINC00842, VGLL3, COL5A1, TMC7, ONECUT2, IGFBP7, KDM7A, HOXD11, SNAI2, CSRNP1, LGR6, SLC25A37, RGL1, APLP1, PDGFB, COL4A1,
ULBP2, SUSD1, MT2A, LRP11, LOC554207, GADD45B, ESAM, OR7E14P, R3HDML, LOC727820, JUN, CAMK1D, ITGB6, JUNB, ADAMTS15, SMTN, BEAN1, NUAK1, SLC22A4, CYP27C1, CMTM3, LOC100288618, SPDL1, TPM1, TFPI2,
PPP1R13L, COL4A2, SMOX, ELK3, TIMP3, SLCO5A1, SHISAL1, CCN2, FOSB, LRRC8C, MARCHF4, TUBA4B, SCG5, DDB2, SLC26A2, CDA, GPR143, ARL4C, SAP30L-AS1, PLEK2, FAM89B, IL22RA1, EPHA2, NEURL1B, PTPRF,
THBD, LILRA3, CREB5, MATN2, TCIM, S1PR5, DDR1, PLAUR, PEAR1, SGCA, SLC2A3, PPP1R3C, DNAJB2, BHLHE40, MLXIP, INPP4B, CAPRIN2, RASSF2, PLOD2, QPCT, PFKFB3, ULK1, MT1E, MT1G, RAP1GAP2,
ZNF835, SAMD11, SLC29A1, RAI14, TNFAIP8, MICAL2, TIPARP, EIF4EBP1, DCBLD1, SLC2A14, TAGLN, SOX8, DDAH2, SERTAD4, CDH2, LOC100507507, CCDC80, ITPRIP, C5orf46, KDM6B, ZFP36, GPR157, ADGRG1, KRT80, SMURF2,
TANC2, SULF2, ANGPTL4, DACT2, EFNA1, BAIAP2L1, METRNL, SKIL, ANXA8, IER3, MAF, FURIN, PIK3AP1, MAP7D1, DNMT3B, NHS, COL1A1, SLC35F2, CGB5, CPA6, HMOX1, MOB3B, TUBB6, FST, PRRG4,
ZCCHC24, COL7A1, CYTH1, LINC00623, ATOSB, MN1, LMO1, PLSCR3, EFNA3, LRRC8A, TMEM65, DNER, CCN1, PCDH1, FERMT2, SH3KBP1, TUFT1, IL11, LINC00622, PODXL, IFFO2, PDLIM7, LINC01281, MIR23AHG, SACS,
AFMID, P4HA3, CCL2, VSIG10L, SUSD6, PHETA1, IGFBP4, TNS1, MAML2, SACK1G, ABHD12, LAMC2, RHBDF2, KLF7, ADGRF4, GXYLT2, CHST11, CSGALNACT2, LDLRAD4, THBS1, TUBA4A, IGFL1, ACOX3, SLC30A1, HOXD10,
SUSD4, DLC1, PGM2L1, BCAR3, MCL1, KLF10, RHCG, SERPINE1, LRIG3, CDC42EP3, COXFA4L3, PSD3, PRDM1, ALOX5AP, NCF2, GOLGA7B, ZNF697, SERTAD1, VEGFA, ETS2, SNORC, RHOBTB2, KCNJ6, MRAS, EYA2,
CD58, MMP1, PXDC1, CRIP2, DAAM1, FGF2, F3, FITM2, RCL1, RHOD, SLC2A1, SGPL1, MMP10, MRC2, IER2, MYOCD, ENO3, NOG, AHNAK2, KLHL25, RARA-AS1, LINC00312, FHL2, CHST3, VASN,
ACTN1, RASGRP3, CLIC3

Down-regulated or lower (221):
PRXL2B, MEIS2, HHEX, GRB14, ATAD2, NR2F2, UGT1A10, PSAT1, TARBP1, DDC, DNAJB4, NR2F1, STEAP1, DUSP5, GCNT3, CYB5B, DDIT4L, CYP1B1, NEIL3, H2BC1, DTL, PDK4, MCM10, SERTAD2, CREB3L1,
SPTSSB, LINC01347, NPY1R, PER2, NUSAP1, MAP2K6, EXO1, ATP8B5P, CDKN3, C2orf72, TRIM31, TJP3, KITLG, LOC145837, PRKAR2B, MAOA, FOXC1, CDC45, LOC100289775, AVPI1, DAPK1, CXCL5, NR3C2, FOXA3, PRAG1,
SLC51B, LOC100129648, KCNK5, DLEU1, NCAPH, NAP1L2, SPX, KIT, UGT1A8, GCH1, STC2, MMP20, MROH2A, ABCG2, ARRB1, OSGIN1, PIM3, NECAB2, NMRAL2P, KRTAP4-1, AGTR1, ELF3, FGB, AKR1C2, ZWINT,
FAM111B, TK1, FOXA2, NAMPT, ERVFRD-1, ANKS4B, GMNN, TENT5A, MLEC, IGFBP3, CTTNBP2, CNTNAP2, TOB1, PELI2, NR1H4, AHR, ASF1B, SLC40A1, GLCE, ELOVL6, PCK1, LINC00173, CDKN2C, ASPM, CHAC2,
NR5A2, ST6GALNAC1, LOC100287407, AGR2, CBR3, HMMR, CTH, CXCL16, COQ8A, STARD10, CPS1-IT1, EVA1C, ST8SIA4, CA12, SLC16A7, MCM5, FKBP5, CDCA7L, GULP1, KCTD6, RUMY4, NDNF, KCNJ2, CEBPD, RDH10,
KCNE4, CYP4F2, NCEH1, RFC4, STK32B, KIF18A, SCARA5, CCL20, SLC7A2, OR51E1, CDCA7, CDT1, PBK, TM4SF18, IFIT1, BDKRB2, HLA-DMB, DAPK1-IT1, FOS, UHRF1, RTN4RL2, E2F8, TGFBR2, MYO18A, GAS2,
GPAT3, CRYBB2, C9orf152, DHRS13, BCL6, RMI1, ARRB2, NRG4, LOC143188, HELLS, MTNR1A, CDC25B, TMTC2, OSR2, NR0B1, TBC1D2, CBR1, PKDCC, ADH1C, E2F1, TMEM238, ZNF367, CYTIP, OIP5, HJURP,
POLE2, ADH6, RDH12, NHERF1, PDGFRL, FGG, MITF, CXCL1, VAV3, FGA, ANLN, RMI2, IGFBP1, MCM6, TC2N, GALM, CA2, STEAP2, RHOBTB1, TM4SF20, EHF, FEN1, MUC13, TGFBR3, TOX3,
TXNIP, SH3BGRL2, CXCL3, CABYR, GPR37, CENPM, GCLM, INHBB, CAVIN2, PAPSS2, ABCC2, PXN-AS1, GOLT1A, SPTSSA, FAM216A, LOC100506966, CDC6, MCM2, ANXA13, TLR1, PEG10

Study: GDS3710
